Organism: Homo sapiens
Source: Harmonizome dataset LINCS L1000 CMAP CRISPR Knockout Consensus Signatures
Set type: gene perturbation
Association: gene-gene associations by differential expression of gene A following perturbation of gene B
Measurement: gene expression by L1000 assay

Increased expression (249):
KRT19, AOC1, RPS4Y1, EIF1AY, IGFBP5, IFI6, IFI27, H2AC6, DSP, SRC, KDM5D, QPCT, IFIT1, PCNA, GNAS, INHBA, RSAD2, KCNJ16, TNFAIP6, MICAL2, ISG15, IFI44L, BLTP2, MAGEA3, TMEM176B,
VCAM1, GPR137B, RHOB, BEX4, MAL, PLIN2, PLA1A, RRAGD, CYP1B1, TCTA, ALDH1A1, FGB, HMG20B, TUBB2A, POSTN, SAT1, PCP4, PLCB4, CYFIP2, GMPR, GALNT12, TMEM176A, COL11A1, TUBB2B, ZBTB10,
PRAME, IRF7, CEACAM1, FTH1, TRIB2, DDX3Y, LGR5, PRUNE2, ANXA4, H2BC12, MSMB, EIF4E2, IL13RA2, ATF3, CTSZ, TSPYL5, PELI2, ATP5F1E, MX1, WARS1, ASS1, GCH1, CCL20, BGN, HEPH,
SLC16A4, CD69, SATB2, HSPA6, IFRD1, MX2, SLC12A7, ST8SIA1, CRISPLD2, ACTA2, IFI44, PSMF1, TNIP1, ISG20, CTH, KCNN2, MARCKSL1, ATP1B3, RCAN1, PLCB1, NFIL3, YTHDF1, FGG, MLF1, CASP10,
S100P, MGAM, SLC2A10, BAG3, CRNKL1, GUCY1A1, ANKRD27, GALC, ACAA2, HERC6, TSPAN8, TDP2, GPNMB, UCHL1, ENPEP, CHIC2, RRBP1, THBS2, DDIT3, H2AC25, GPI, SAMSN1, SCRG1, CD52, COL5A2,
SLC16A6, HERPUD1, ITM2C, EIF5, CXCL11, SPINT2, KRT20, ZSCAN18, REG1A, PCK1, RHOQ, SERPINB2, IFI35, CD38, RPS27L, COCH, ISYNA1, LAMB1, PPIC, H1-2, PCOLCE2, USP18, H2BC5, FAM117A, CD200,
SPARC, BEX1, TFF1, CLIC3, RIGI, HSPA2, HOPX, PTP4A1, NDN, NAP1L3, IFT20, IFIH1, SPATA20, JAM3, TGIF1, HERC5, TFDP2, MAP9, CXCL3, AQP1, PLAAT1, CDS2, COL1A2, FAM30A, NFE2,
PAGE4, BCL2A1, RRAGC, RBCK1, MFAP3L, TAX1BP3, MMP11, CTSL, NID2, VEGFA, KL, NEDD9, CRYL1, CHFR, IFIT3, ADCY2, CANT1, TIMM9, SLC14A1, MAF, TOX, FZD5, GALNT1, ATP1A2, PLOD2,
TMEM140, CRISP3, PPP2R3C, MAGEA12, STAMBP, ECM1, FKBP1B, COX5B, OAS2, ATF4, KLHL24, IDH3B, HGD, PDK4, RAMP1, RNF19B, ZBED8, PANK2, ICAM2, PPP1R16B, CEACAM5, USP9Y, CDKN1A, CHAC1, POLG2,
HMGCS1, BIRC2, CRYAB, COL6A2, SLC3A1, STX8, HEY1, STAT4, PRKD1, PLSCR1, LGALS1, TRAF4, CHMP2A, TKTL1, PLXNC1, LUM, IER5, NEFH, CCDC90B, TDRD7, HSPB8, SSH1, PIP5K1B, PBLD

Decreased expression (250):
PPL, XIC, PLK1, CAV1, LRIG1, ELANE, CYP2B6, DNAJA3, DIPK1A, HACD3, SMC1A, OSMR, ZW10, ELK3, FABP4, ATAD2, COL4A5, CCP110, TBC1D8, NIBAN1, CHST1, GABRE, REEP1, KCTD12, IKBKE,
STEAP3, RTN2, IFRD2, SHCBP1, IL6ST, PBX3, TFAP2C, PALMD, C4BPA, EFEMP1, NELL1, CNTN1, HEATR1, DMD, SLC43A3, EIF1AX, CAV2, GDE1, AZU1, CDCA3, SEMA3A, CFD, CTSG, GAS1, SLPI,
NVL, DPYD, WFDC2, SEMA3F, CDS1, HELLS, IGF2BP3, CX3CR1, CYB5R2, S100A9, MKI67, SFRP1, P4HTM, SEPTIN10, GPRC5A, SLC35F2, IL18, SLIT2, KLK7, ATP1A1, PRSS21, SRM, F13A1, WNT5A, EMP2,
LITAF, NAV2, SLC39A6, CST6, DUSP6, TMT1A, AXL, FTO, CCDC86, PLEK2, ZMYND11, NSDHL, VDAC1, CCNF, CNN2, PDZD2, TRAM1, ESR1, AKR1C2, SRSF1, MEIS2, CD59, NCAPD3, TMC5, ZNF185,
SMC5, PDE2A, THBD, CD14, PDE4B, MTF2, AKR1C1, SLC75A1, CSF1R, TNFRSF12A, CARHSP1, ASF1B, RUNX1, CCNL2, DDR2, MPZL2, RDX, HOXB6, SAA4, MLLT10, PLPP2, LYPD1, EPB41L4B, SORL1, RTN1,
FKBP5, BMI1, CA2, PSMC3, PIP, MNDA, PTGES, NKTR, AK1, CDC42, DAZAP2, KMT2A, FPGS, NLGN4X, PPP2R1B, LCP1, NOTCH2NLA, MYBL2, LORICRIN, PUDP, C7, SOWAHC, SDC2, IL7R, HACD2,
ADAM28, PDAP1, NR2F2, ALOX15B, MMP3, TPBG, PGC, RAB4A, PRPF19, KRT17, ECHDC3, RHOBTB3, CHEK1, RNASE2, AKR1B1, BST2, CPA4, IVL, CASP4, DLG5, PTHLH, PPARG, CLU, PPP6R3, IDE,
SUPT16H, PRR11, MAOA, ADIPOQ, HLA-DQA1, ARHGAP32, ICMT, KIF20A, KLHL21, RRM1, NUDT9, NOTCH2, PODXL, PTK2, VAMP8, COG7, PXDN, RETN, EI24, RBM5, ABCC3, NPIPB3, PLIN3, MECOM, ARHGDIB,
FSCN1, AHNAK, ABCF1, MARCO, CHI3L1, NFIB, MRTO4, PROCR, TK1, KIF14, COBL, CDCA4, PRKAR2A, TACC1, EXOSC7, HAT1, HLA-DRA, HOMER3, NSUN6, DPAGT1, ESYT1, NXN, RCC1, TIMELESS, STOM,
DUOX1, CYP2A6, TUBGCP4, RSL1D1, ARCN1, GART, RAB14, FANCG, PPP5C, RNPS1, TMEM45A, FANCA, PRC1, PLIN1, BSPRY, SDHA, SET, DEPDC1B, FNBP4, DKC1, FUS, DDX21, PRDX2, ME3, KLK8

Gene list: FERMT3
fermitin family member 3. Kindlins are a small family of proteins that mediate protein-protein interactions involved in integrin activation and thereby have a role in cell adhesion, migration, differentiation, and proliferation. The protein encoded by this gene has a key role in the regulation of hemostasis and thrombosis. This protein may also help maintain the membrane skeleton of erythrocytes. Mutations in this gene cause the autosomal recessive leukocyte adhesion deficiency syndrome-III (LAD-III). Alternative splicing results in multiple transcript variants encoding distinct isoforms. [provided by RefSeq, Jan 2010] (NCBI Entrez Gene Database, 83706)
Link: https://ncbi.nlm.nih.gov/gene/83706
